# CPC006 SW620 6H-nicardipine hydrochloride-10.0

Organism: Homo sapiens
Source: Enrichr library LINCS L1000 Chem Pert
Set type: genes differentially expressed after treatment with a drug or compound
Resource: https://clue.io/

Up-regulated or higher (55):
PGAM1, IFT122, PATJ, CCKAR, ADRA1A, RAB11B, TSPAN6, PIN1, ABR, PARD3, DOCK6, DDX27, ZSCAN2, CHML, COPZ1, ARHGEF18, AASS, TRPM3, REEP5, CDH3, RREB1, GTF2H2B, WSB2, LDAH, CIRBP,
KLF9, CD8B, CYLD, CDC16, ACAA2, FCHO1, GOLGA2, KCNK5, ANGEL2, EBP, IQGAP1, COL4A3, XPNPEP2, RPA1, LHCGR, IPO9, DNAH3, PSRC1, MRPS16, NUP214, CFLAR, EPB41L1, BZW1, HDC, CD4,
ZSCAN18, MELK, NPEPL1, FERMT2, CD207

Down-regulated or lower (31):
DCAF8, ZNF821, ELF5, BRCA2, SMG7-AS1, ARL6IP4, PPID, GLP1R, HCG4B, KLK13, ALG8, LAMB4, DPY19L4, NTRK2, CLDN7, BBS7, ARHGAP35, ARID4A, ANAPC5, ATXN1, GFAP, DNAJB5, ASGR2, NRF1, NOX4,
ATP6V1E1, CEP104, ZNF91, NPRL3, ARHGEF6, ARID1A
